# CRCGN008_HEPG2_24H:G08

Organism: Homo sapiens
Source: Harmonizome dataset Carcinogenome Chemical Perturbation Carcinogenicity Signatures
Set type: small molecule perturbation
Association: gene-small molecule perturbation associations by differential expression of gene following small molecule perturbation
Measurement: gene expression by L1000 assay

methoxychlor 20.0 um perturbation at 24 h in HEPG2 (Carcinogenome)

Increased expression (26):
PPARG, NUDT9, HLA-DMA, DYNLT3, SNAP25, NR1H2, RRAGA, CEBPZ, BIRC2, NMU, CDPF1, CEP57, TIAM1, MAP3K4, HLA-DRA, USP6NL, VGLL4, GPATCH8, CHN1, RALGDS, STXBP2, ARID4B, HEBP1, SKIC2, ZBTB35,
KAT6A

Decreased expression (32):
OXA1L, EGF, LDHD, NGRN, CNDP2, CASP3, LOC124907782, CHMP4B, ALDH1A1, DDX3Y, CAB39, TLE1, SPAG4, CRK, WASHC4, ZW10, HMG20B, CD58, CCDC198, DERA, ACAA1, RORB, NRIP1, WDR76, SCAND1,
DDB2, FRK, CCDC69, SLC3A1, NDUFAF7, NOD2, ZBTB6
